# Increased or decreased cancer cell sensitivity to activated cytotoxic T lymphocytes in RenCa, cytotoxic T lymphocytes (CTLs)

Organism: Mus musculus
Source: BioGRID ORCS
Library: mTKO (mouseTKO) (CRISPRn, knockout, Cas9)
Format: Pool, positive and negative selection
Genes scored: 18680
Analysis: DrugZ
Hit criterion: Score.2 (FDR) < 0.05
Study: Lawson KA (2020), PMID 32968282

Genes with a positive z-score confer resistance to cytotoxic T lymphocytes upon KO. Genes with a negative score confer sensitivity to cytotoxic T lymphocytes upon KO.

Hits (332):
Atg7 Atg10 Atg3 Atg12 H2-T23 Atg5 Atg9a Fadd Socs1 Hexim1 Ccnq Rb1cc1 Fitm2 Jmjd6 Morc2a Traf2 Hemk2 Pphln1 Pcbp1 Rbck1 Atg101 Tbk1 Med16 Atg14 Tasor
Ptpn2 Kdm5c Hira Mapk14 Mtr Ikbkg Vps16 Eri1 Mettl14 Rnf31 Map2k3 Atg13 Vdac2 Med24 Vps33a Setd1a Dgcr8 Slc33a1 Ei24 Prpf39 Usp7 Irf1 Med12 Vps35 Hspa13
Samd4 Ncbp2 Emc3 Sirt6 Ist1 Glrx3 Psmb8 Ric1 Cd274 Scaf4 Med23 Chmp5 Pgm3 Sec11a Cdk13 Huwe1 Ppm1f Vps13a Ripk1 Ccnk Med25 Srrt Srrd Rpl36al Alg9
Vps18 Med9 Kdm8 Mphosph8 Cmtr2 F8a Slc16a1 Pex16 Ggnbp2 Pmm2 Pdcd6ip Dcp1a Lemd2 Nfyc Cirsr Foxm1 Med26 Med13 H13 Ctps1 Bod1l Inip Smndc1 Cul3 Chmp6
Ube2n Larp7 Mpdu1 Dph5 Wdr7 Dnajc2 Ccna2 Ncbp1 Ccnc Ufm1 Cad Vps11 Pak1ip1 Sp3 Gspt1 Dis3l2 Copb2 Wbp11 Gpi1 Ddx59 Usp9x Pex3 Or2l5 Brd9 Eif2b5
Gins4 Srp72 Vma12 Rgp1 E2f3 Adat2 Vps29 Tfrc Ppp1r15a Otulin Med17 Ercc6l Brat1 Trmt6 Samm50 Aurkb Dsn1 Cd300a Cul2 Dhodh Ccne1 Vcpip1 Atp6ap2 Sp1 Zc3h13
Rbm5 Ell Snrpb Skp2 Stub1 Mbtps1 Gls Rpusd4 Tgfbr2 Rae1 Gfpt1 Sec63 Mga Glyr1 Zbtb7a Atad1 Septin3 Nrbf2 Ufc1 Alg3 Ewsr1 Utp4 Vps37a Trpm7 Ube2m
Pex2 Med4 Map2k4 Opa1 Med14 Tnfaip3 Taf6l Nol3 Zup1 Anapc15 Gmeb2 Napa Jagn1 Traf6 Cep55 Tmem245 Nudt21 Rbm12 Snapc4 Fbxo3 Prrt1 Ints3 Rprd2 Ccnl1 Eftud2
Dicer1 Tab2 Ranbp3 Emc2 1810009A15Rik Rad51 Rbm26 Trmt10c Or8s2 Olfm2 Cflar Tomm7 Mideas Eif4enif1 Mterf3 Umps Klf16 Ehmt2 Rmdn3 Rpa1 Vps52 Det1 Comtd1 Arhgef7 Odr4
Tmem127 Rnaseh2a S100pbp Smcr8 Zfp408 C1ql4 Bag6 Virma Prdx3 Arid4a Spring1 Pds5a Cdk2 Pax8 BC005624 Pex10 Xpo4 Spsb1 Xpo7 Ahsa1 Adam17 Susd6 Litafd Ubr5 Polr1a
Nat8f4 Cyp4f18 Ufl1 Wdr55 Cnot8 Rnaseh2c Atrx Tpr Api5 Pigu Psma7 Wwp2 Itgb1bp1 Timm22 Hdac1 Reep4 Vmn1r55 Ywhag Cdk7 Hcfc2 F10 Ndufa3 Edem3 Cdc42ep4 Ndufa13
Foxred1 Eif2s1 H2-M9 Echs1 Hnrnpab Slc30a7 Chchd5 Ndufs5 Trmu Ndufa8 Eif4a1 Kcmf1 Pih1d1 Mrps9 Grpel1 Foxo3 Slc25a51 Kdm4a Cox6b1 Prkcsh Spen Ndufs1 Sbf1 Timmdc1 Ndufb8
Pcf11 Zcchc14 Bola3 Icam1 Ndufaf5 Sem1 Kdelr2 Ik Pdss1 Mrps35 Tapbp Erap1 Fas Pdia3 Brd1 Mrm2 Ube2g2 Syvn1 Ndufv2 Mrps18a Ap2s1 Ndufaf8 Erp44 Tnfrsf1a Jak2
B2m Tap1 Ifngr2 Ifngr1 Tap2 Stat1 Jak1

Cells: RenCa (Mouse kidney carcinoma cell)
Setup: T cell exposure, 15 Days, cytotoxic T lymphocytes (CTLs)
Phenotype: cell proliferation
